# Luminal Erα-Controlled Ligand-Independent Manner GSE108693 1

Organism: Homo sapiens
Source: Enrichr library RNAseq Automatic GEO Signatures Human
Set type: genes differentially expressed between conditions of a GEO RNA-seq study

Up-regulated or higher (250):
BZW2, TOPBP1, RETREG1, SULT2B1, CCDC159, ARL1, PCDHA6, RNF223, CDC42SE1, QPRT, TLE3, ITPK1, PKIB, POLA1, DSCC1, NRBP1, NHERF1, CBX6, BNIPL, MCMBP, TEX2, PALM3, TMEM183A, BMAL1, RET,
BLVRB, HID1, UHRF1, PCNA, CREB3L4, HDAC3, ELF5, SMAP1, MAP2K4, SLC6A14, TYW3, SUCO, CMAS, PDSS1, SLC29A2, CENPU, SLC9A6, FOXK2, HELLS, SPDEF, CAB39L, BAHD1, ECM1, ORC1, STARD10,
COL9A2, EPS15L1, CDC25A, TDG, GPATCH11, SUMO3, CCT8, MASTL, OSBPL10, HMGN3, BAG3, FAM111B, E2F1, MYORG, SLC4A10, GPN3, MRPL9, CDK2, RNGTT, KMT5A, MCEE, TMEM106C, RMND1, FKBP4, PPIL3,
COQ2, AGPAT1, RNF185, HAUS4, RAD54L, MCM3, PAFAH1B2, PCDHAC2, KCNN4, PHF5A, FEN1, COMT, ALOXE3, AMMECR1, TPD52L1, ZG16B, EXO1, POM121, CA2, CTPS1, IAH1, LIMS1, MT1X, RPP25, BSCL2,
S100A16, BOK, ESCO2, HLA-DRB1, DKC1, C9orf40, ELAPOR1, DDIAS, EI24, RAB8A, RAD51, FARSB, ZBTB2, RRM2, C9orf152, PEDS1, TTI1, ATF6, ENDOD1, LRRC8B, DNMT3B, MTFR1, ALDH3B2, NCAPD3, POLA2,
NASP, TIAM1, VDAC1, TFF1, MB, CMC2, NAPEPLD, ZWILCH, ABCA12, MVD, MT2A, TTF2, PPM1K, YIPF1, KNSTRN, RARA, SMARCC1, GGCT, MYBL1, FANCD2, DDR1, TOP2A, SACM1L, SELENBP1, SLC44A2,
BCAS2, SLC16A6, RTN4, TTLL5, RBM28, MORF4L2, CALCR, FDPS, NME2, GFM2, DHRS2, POMP, WDHD1, AMD1, NPY1R, ARHGAP24, RFC2, NUP133, CHAF1A, C6orf141, FAM234B, SFXN1, TMEM164, KCTD5, RP11-295K3.1,
SKP2, BLOC1S2, MCM10, TXNDC16, SERHL2, L2HGDH, MYO19, DPM2, MICB, RMI2, AC009133.22, SLC25A25, CLSPN, RGS3, NCAPG2, FDFT1, SPIN4, ZNF721, CISH, SYBU, PAICS, SH3GL1, SFXN2, ESR1, XBP1,
MYBL2, PAAF1, TRAF3IP2, DOK7, GINS2, TMEM97, EHD1, HOXC6, RTL8B, CENPQ, POLD2, RHEB, AGR3, GM2A, SLC10A3, CDC45, GPR68, APEX2, TFF3, GREB1, IMPDH2, ITPRID2, BLNK, VAMP7, ZDHHC16,
DHFRP1, RAB31, FANCI, CDC6, PGR, CHEK2, CCNY, RCN2, SMIM3, PRDX3, RAMP1, SLC16A14, LSM2, RAMAC, MYB, DHX33, PCDHA13, TMEM192, TYMS, CA12, RPIA, TMPRSS3, GUCD1, BAZ1B, SPDL1

Down-regulated or lower (250):
ABCG2, ABLIM1, ACHE, ACLY, ADGRA2, AGO4, AHNAK2, AKIRIN1, ANKFY1, ANKRD42, ANOS1, ANTXR1, APOL1, ARHGDIG, ARHGEF4, ARNT2, ATP11A, ATP11C, ATP2B1, ATP9A, BEND7, BMAL2, BMF, BRD3OS, BRMS1L,
CADM4, CAMK1D, CCDC68, CCL22, CCNG2, CD24, CDKN2B, CEACAM5, CH507-42P11.8, CHPF, COL5A1, COXFA4L3, CPEB1, CREBRF, CSGALNACT1, DBN1, DCP2, DMRTA1, DNAH7, DNER, DNM3, DNMT3A, DOCK4, DOCK7, DRAM1,
DUSP1, DUSP3, DUSP4, EDN1, EFR3A, EGFR, EIF4E3, ELK4, ELOVL7, ENC1, EPPK1, EXOC2, F2R, FAM131B, FAM171A1, FBLIM1, FBXO7, FHIP2A, FLNA, FNDC3B, FRMD5, FSCN1, FSTL3, FURIN, GCH1,
GOLIM4, GPR161, GPSM1, GRHL3, GRID1, GULP1, H2BC8, HCN4, HS6ST3, HTRA1, ICAM1, IFI27, IGFBP3, IQGAP1, IRF2BP2, IRGQ, IRS2, ITGB6, ITGB8, JAG1, JPH3, JUN, KIF1A, KIF5C, KLF3,
KLF6, KLF7, KLRG2, KRT17, KRT20, KRT23, KRT81, KRT83, LACTB, LAMC1, LDHB, LDLRAD4, LGALSL, LIPH, LOXL2, LRRC4, LUZP2, MAP2, MAPK6, MB21D2, MCOLN3, MFHAS1, MGAT4B, MIB1, MICAL2,
MIGA1, MIMS2, MMP11, MMP15, MRC2, MTPN, MTRNR2L1, MTRNR2L11, MTUS1, MUC3A, MYH9, NBL1, NCKAP5, NCS1, NEK11, NOS3, NPNT, NR1D2, OPTN, OXTR, PAM, PARP12, PARP14, PCGF3, PDCD4,
PDLIM7, PER3, PFKFB2, PGM2L1, PHTF2, PLBD1, PLD1, PLEKHA1, PLPP1, PLXNC1, PMEPA1, POFUT2, POGLUT3, PPFIBP1, PRKCH, PRKX, PTGFRN, PTPRS, PUM2, PXDN, RAB32, RAB43, RASSF2, RCN1, REST,
RHOQ, RIMOC1, RNF19A, RNMT, RP11-382A20.3, RP11-777B9.5, RP5-1187M17.10, RPS6KL1, RRBP1, RTF1, RUNX1, SACK1E, SAP30L, SDC3, SH3BP4, SHC2, SIM2, SLC12A2, SLC12A4, SLC26A11, SLC29A4, SLC2A10, SLC35B4, SLC37A2, SLC6A8,
SLC71A1, SLITRK6, SNN, SOX4, SPATA13, SPRING1, SQSTM1, SRC, SRRM3, SS18L1, STX6, SUSD1, SYNGR3, TCTN2, TFPI, TGFBR1, TGFBR2, TIMP2, TIMP3, TK2, TLN1, TLR2, TMEM184B, TMEM245, TMEM65,
TMEM87B, TNFRSF21, TP53INP1, TSC22D2, TSPAN3, TSPAN6, TUBA1A, TUBB2A, TUBB3, UACA, UHMK1, UMAD1, VAT1, VLDLR, VPS54, WLS, YPEL2, ZDHHC22, ZDHHC7, ZFP36L1, ZFTA, ZNF217, ZNF281, ZNF469, ZYX

Study: GSE108693
